Organism: Homo sapiens
Source: Harmonizome dataset NIBR DRUG-seq U2OS MoA Box Gene Expression Profiles
Set type: drug perturbation
Association: gene-drug perturbation associations by differential expression of gene following drug perturbation
Measurement: gene expression by RNA-seq

Increased expression (12):
- RPS29 (ribosomal protein S29)
- BUD31 (BUD31 spliceosome associated protein)
- RPLP2 (ribosomal protein lateral stalk subunit P2)
- ATP5F1E (ATP synthase F1 subunit epsilon)
- RPL36 (ribosomal protein L36)
- RPS15 (ribosomal protein S15)
- APRT (adenine phosphoribosyltransferase)
- C19orf33 (chromosome 19 open reading frame 33)
- NDUFA11 (NADH:ubiquinone oxidoreductase subunit A11)
- NDUFB10 (NADH:ubiquinone oxidoreductase subunit B10)
- LGALS1 (galectin 1)
- FAU (FAU ubiquitin like and ribosomal protein S30 fusion)

Decreased expression (2):
- NXPH4 (neurexophilin 4)
- PXDN (peroxidasin)

Gene set: AF-13-LM61_1uM
Dose=1uM, Cyproheptadine, Histamine H1 Receptor Antagonists;5-HT2B Antagonists targeting HRH1, HTR2B (Novartis, 2913)
Link: https://pubchem.ncbi.nlm.nih.gov/compound/2913
